Organism: Homo sapiens
Source: Harmonizome dataset DeepCoverMOA Drug Mechanisms of Action
Set type: drug perturbation
Association: gene-small molecule associations by differential expression of gene following small molecule perturbation
Measurement: protein expression by mass spectrometry

High expression (100):
- SAXO6 (stabilizer of axonemal microtubules 6)
- TTLL4 (tubulin tyrosine ligase like 4)
- RPS26 (ribosomal protein S26)
- KLHL24 (kelch like family member 24)
- AZGP1 (alpha-2-glycoprotein 1, zinc-binding)
- MIGA2 (mitoguardin 2)
- HSCB (HscB mitochondrial iron-sulfur cluster cochaperone)
- CYP1A1 (cytochrome P450 family 1 subfamily A member 1)
- RPE (ribulose-5-phosphate-3-epimerase)
- CYP24A1 (cytochrome P450 family 24 subfamily A member 1)
- GREB1 (growth regulating estrogen receptor binding 1)
- DOHH (deoxyhypusine hydroxylase)
- RPLP1 (ribosomal protein lateral stalk subunit P1)
- HSPG2 (heparan sulfate proteoglycan 2)
- ZCCHC24 (zinc finger CCHC-type containing 24)
- SS18L1 (SS18L1 subunit of BAF chromatin remodeling complex)
- GATC (glutamyl-tRNA amidotransferase subunit C)
- MEX3C (mex-3 RNA binding family member C)
- CDC42EP3 (CDC42 effector protein 3)
- PDCD4 (programmed cell death 4)
- SNRPC (small nuclear ribonucleoprotein polypeptide C)
- FGFBP1 (fibroblast growth factor binding protein 1)
- PPIA (peptidylprolyl isomerase A)
- SLC38A2 (solute carrier family 38 member 2)
- TOX2 (TOX high mobility group box family member 2)
- NME2 (NME/NM23 nucleoside diphosphate kinase 2)
- SP100 (SP100 nuclear body protein)
- RNF185 (ring finger protein 185)
- MYL3 (myosin light chain 3)
- MCFD2 (multiple coagulation factor deficiency 2, ER cargo receptor complex subunit)
- SET (SET nuclear proto-oncogene)
- HNRNPA2B1 (heterogeneous nuclear ribonucleoprotein A2/B1)
- DCAF10 (DDB1 and CUL4 associated factor 10)
- HMGCR (3-hydroxy-3-methylglutaryl-CoA reductase)
- PBXIP1 (PBX homeobox interacting protein 1)
- RPL10A (ribosomal protein L10a)
- VWA1 (von Willebrand factor A domain containing 1)
- PTEN (phosphatase and tensin homolog)
- SEMA3B (semaphorin 3B)
- ARSD (arylsulfatase D)
- CLTA (clathrin light chain A)
- MAGEA2 (MAGE family member A2)
- MYCBP (MYC binding protein)
- YAP1 (Yes1 associated transcriptional regulator)
- FAM8A1 (family with sequence similarity 8 member A1)
- TNS2 (tensin 2)
- RBM33 (RNA binding motif protein 33)
- MYO9A (myosin IXA)
- COX5A (cytochrome c oxidase subunit 5A)
- HYKK (hydroxylysine kinase)
- PPP2R3A (protein phosphatase 2 regulatory subunit B''alpha)
- FKBP1A (FKBP prolyl isomerase 1A)
- LDHA (lactate dehydrogenase A)
- NFAT5 (nuclear factor of activated T cells 5)
- APOBEC3G (apolipoprotein B mRNA editing enzyme catalytic subunit 3G)
- FRK (fyn related Src family tyrosine kinase)
- SERPINE1 (serpin family E member 1)
- MYH16 (myosin heavy chain 16)
- NUCB1 (nucleobindin 1)
- TEP1 (telomerase associated protein 1)
- PGAM1 (phosphoglycerate mutase 1)
- EEF1A1P5 (eukaryotic translation elongation factor 1 alpha 1 pseudogene 5)
- TMSB10 (thymosin beta 10)
- CNPY2 (canopy FGF signaling regulator 2)
- ARHGEF3 (Rho guanine nucleotide exchange factor 3)
- RPS25 (ribosomal protein S25)
- KDM4B (lysine demethylase 4B)
- ZNF672 (zinc finger protein 672)
- PACSIN1 (protein kinase C and casein kinase substrate in neurons 1)
- ANKH (ANKH inorganic pyrophosphate transport regulator)
- TIMP2 (TIMP metallopeptidase inhibitor 2)
- H1-2 (H1.2 linker histone, cluster member)
- SESTD1 (SEC14 and spectrin domain containing 1)
- SOX4 (SRY-box transcription factor 4)
- HMBOX1 (homeobox containing 1)
- WNT16 (Wnt family member 16)
- RCAN3 (regulator of calcineurin 3)
- TRIM2 (tripartite motif containing 2)
- GPRC5C (G protein-coupled receptor class C group 5 member C)
- CHPF2 (chondroitin polymerizing factor 2)
- RIGI (RNA sensor RIG-I)
- LOXL2 (lysyl oxidase like 2)
- ANK3 (ankyrin 3)
- CACNB3 (calcium voltage-gated channel auxiliary subunit beta 3)
- HSPA8 (heat shock protein family A (Hsp70) member 8)
- GAPDHS (glyceraldehyde-3-phosphate dehydrogenase, spermatogenic)
- GFPT2 (glutamine--fructose-6-phosphate transaminase 2)
- MSX1 (msh homeobox 1)
- CAMKK1 (calcium/calmodulin dependent protein kinase kinase 1)
- TFDP2 (transcription factor Dp-2)
- H1-3 (H1.3 linker histone, cluster member)
- RPL12 (ribosomal protein L12)
- ALDOA (aldolase, fructose-bisphosphate A)
- FKBP14 (FKBP prolyl isomerase 14)
- TUBB3 (tubulin beta 3 class III)
- PNKD (PNKD metallo-beta-lactamase domain containing)
- RGPD8 (RANBP2 like and GRIP domain containing 8)
- ZBTB24 (zinc finger and BTB domain containing 24)
- RPS27L (ribosomal protein S27 like)
- ALKBH6 (alkB homolog 6, nucleotide demethylase)

Low expression (100):
- FAM241B (family with sequence similarity 241 member B)
- BET1L (Bet1 golgi vesicular membrane trafficking protein like)
- CDKN3 (cyclin dependent kinase inhibitor 3)
- TSPAN5 (tetraspanin 5)
- VAMP7 (vesicle associated membrane protein 7)
- UPP1 (uridine phosphorylase 1)
- FAM241A (family with sequence similarity 241 member A)
- AKNA (AT-hook transcription factor)
- PREB (prolactin regulatory element binding)
- UNC13C (unc-13 homolog C)
- SLC39A3 (solute carrier family 39 member 3)
- SLC38A7 (solute carrier family 38 member 7)
- PLIN2 (perilipin 2)
- TDG (thymine DNA glycosylase)
- GMDS (GDP-mannose 4,6-dehydratase)
- PIP4P2 (phosphatidylinositol-4,5-bisphosphate 4-phosphatase 2)
- IFITM3 (interferon induced transmembrane protein 3)
- PPARD (peroxisome proliferator activated receptor delta)
- STC2 (stanniocalcin 2)
- ODC1 (ornithine decarboxylase 1)
- FAN1 (FANCD2 and FANCI associated nuclease 1)
- ZFPL1 (zinc finger protein like 1)
- ZNF92 (zinc finger protein 92)
- STX12 (syntaxin 12)
- GOLGA5 (golgin A5)
- SLC30A3 (solute carrier family 30 member 3)
- TRIM41 (tripartite motif containing 41)
- USE1 (unconventional SNARE in the ER 1)
- GPCPD1 (glycerophosphocholine phosphodiesterase 1)
- PIGH (phosphatidylinositol glycan anchor biosynthesis class H)
- SLC7A11 (solute carrier family 7 member 11)
- SP110 (SP110 nuclear body protein)
- DENND4A (DENN domain containing 4A)
- SLC43A2 (solute carrier family 43 member 2)
- ZNF317 (zinc finger protein 317)
- XRCC2 (X-ray repair cross complementing 2)
- SELENOT (selenoprotein T)
- SREBF1 (sterol regulatory element binding transcription factor 1)
- SESN2 (sestrin 2)
- NAGPA (N-acetylglucosamine-1-phosphodiester alpha-N-acetylglucosaminidase)
- TTC17 (tetratricopeptide repeat domain 17)
- CKS2 (CDC28 protein kinase regulatory subunit 2)
- F2RL1 (F2R like trypsin receptor 1)
- SPATA2 (spermatogenesis associated 2)
- TAFAZZIN (tafazzin, phospholipid-lysophospholipid transacylase)
- DYSF (dysferlin)
- TRMT44 (tRNA methyltransferase 44 homolog)
- EEIG2 (EEIG family member 2)
- GALNT14 (polypeptide N-acetylgalactosaminyltransferase 14)
- BAG1 (BAG cochaperone 1)
- CREBZF (CREB/ATF bZIP transcription factor)
- FAT4 (FAT atypical cadherin 4)
- RNFT2 (ring finger protein, transmembrane 2)
- OSER1 (oxidative stress responsive serine rich 1)
- LMO4 (LIM domain only 4)
- JUN (Jun proto-oncogene, AP-1 transcription factor subunit)
- PIGA (phosphatidylinositol glycan anchor biosynthesis class A)
- FER1L5 (fer-1 like family member 5)
- CUX1 (cut like homeobox 1)
- RAET1G (retinoic acid early transcript 1G)
- IPPK (inositol-pentakisphosphate 2-kinase)
- SLC25A17 (solute carrier family 25 member 17)
- MTFP1 (mitochondrial fission process 1)
- ANKRD46 (ankyrin repeat domain 46)
- IRF5 (interferon regulatory factor 5)
- TXNL4B (thioredoxin like 4B)
- ADIPOR1 (adiponectin receptor 1)
- RADX (RPA1 related single stranded DNA binding protein, X-linked)
- GOSR2 (golgi SNAP receptor complex member 2)
- RILPL1 (Rab interacting lysosomal protein like 1)
- PTK2B (protein tyrosine kinase 2 beta)
- WASHC3 (WASH complex subunit 3)
- MYOF (myoferlin)
- RWDD2B (RWD domain containing 2B)
- ERVK3-1 (endogenous retrovirus group K3 member 1)
- ZNF581 (zinc finger protein 581)
- B3GALT6 (beta-1,3-galactosyltransferase 6)
- TPM4 (tropomyosin 4)
- CALCOCO2 (calcium binding and coiled-coil domain 2)
- GPRIN1 (G protein regulated inducer of neurite outgrowth 1)
- RNPEPL1 (arginyl aminopeptidase like 1)
- PLAAT3 (phospholipase A and acyltransferase 3)
- NUDT6 (nudix hydrolase 6)
- SPTBN5 (spectrin beta, non-erythrocytic 5)
- KLK6 (kallikrein related peptidase 6)
- MB21D2 (Mab-21 domain containing 2)
- LRRC28 (leucine rich repeat containing 28)
- DENND3 (DENN domain containing 3)
- SFR1 (SWI5 dependent homologous recombination repair protein 1)
- POLG (DNA polymerase gamma, catalytic subunit)
- UBXN2B (UBX domain protein 2B)
- TMUB1 (transmembrane and ubiquitin like domain containing 1)
- PRELID1 (PRELI domain containing 1)
- SMPD4 (sphingomyelin phosphodiesterase 4)
- CLN8 (CLN8 transmembrane ER and ERGIC protein)
- ALAS1 (5'-aminolevulinate synthase 1)
- F13A1 (coagulation factor XIII A chain)
- IVNS1ABP (influenza virus NS1A binding protein)
- CDC20 (cell division cycle 20)
- TENT5A (terminal nucleotidyltransferase 5A)

Set: Turofexorate
Link: https://pubchem.ncbi.nlm.nih.gov/compound/10026128
